# fulvestrant-5202

Organism: Homo sapiens
Source: Harmonizome dataset CMAP Signatures of Differentially Expressed Genes for Small Molecules
Set type: small molecule perturbation
Association: gene-small molecule associations by differential expression of gene following small molecule perturbation
Measurement: gene expression by microarray

Increased expression (99):
- MX1 (MX dynamin like GTPase 1)
- NTM (neurotrimin)
- OR2H2 (olfactory receptor family 2 subfamily H member 2)
- ADAMTS5 (ADAM metallopeptidase with thrombospondin type 1 motif 5)
- EXOC7 (exocyst complex component 7)
- ZNF862 (zinc finger protein 862)
- CCDC181 (coiled-coil domain containing 181)
- GPR157 (G protein-coupled receptor 157)
- SEL1L (SEL1L adaptor subunit of SYVN1 ubiquitin ligase)
- MTMR8 (myotubularin related protein 8)
- MXD4 (MAX dimerization protein 4)
- STON1 (stonin 1)
- PPFIBP2 (PPFIB scaffold protein 2)
- PIDD1 (p53-induced death domain protein 1)
- FGL1 (fibrinogen like 1)
- ZNF804A (zinc finger protein 804A)
- SNX13 (sorting nexin 13)
- EHBP1L1 (EH domain binding protein 1 like 1)
- FBN2 (fibrillin 2)
- SFI1 (SFI1 centrin binding protein)
- IGKV4-1 (immunoglobulin kappa variable 4-1)
- IL1R1 (interleukin 1 receptor type 1)
- GNAO1 (G protein subunit alpha o1)
- SERPINF1 (serpin family F member 1)
- VAMP5 (vesicle associated membrane protein 5)
- MID1 (midline 1)
- LINC00597 (long independently transcribed non-coding RNA 597)
- TLE2 (TLE family member 2, transcriptional corepressor)
- ADM (adrenomedullin)
- PMEL (premelanosome protein)
- GRM1 (glutamate metabotropic receptor 1)
- DAGLA (diacylglycerol lipase alpha)
- RPA4 (replication protein A4)
- MBD2 (methyl-CpG binding domain protein 2)
- MCF2L (MCF.2 cell line derived transforming sequence like)
- PLLP (plasmolipin)
- ZCCHC24 (zinc finger CCHC-type containing 24)
- SCN10A (sodium voltage-gated channel alpha subunit 10)
- C1QTNF3 (C1q and TNF related 3)
- RRBP1 (ribosome binding protein 1)
- NLRX1 (NLR family member X1)
- PLD2 (phospholipase D2)
- PILRA (paired immunoglobin like type 2 receptor alpha)
- TBC1D2 (TBC1 domain family member 2)
- DHX34 (DExH-box helicase 34)
- ARHGEF28 (Rho guanine nucleotide exchange factor 28)
- SH3TC1 (SH3 domain and tetratricopeptide repeats 1)
- HLA-C (major histocompatibility complex, class I, C)
- HFE (homeostatic iron regulator)
- MGAT2 (alpha-1,6-mannosyl-glycoprotein 2-beta-N-acetylglucosaminyltransferase)
- SDC3 (syndecan 3)
- TM4SF1 (transmembrane 4 L six family member 1)
- ZNF821 (zinc finger protein 821)
- CACNB1 (calcium voltage-gated channel auxiliary subunit beta 1)
- CEND1 (cell cycle exit and neuronal differentiation 1)
- ABCC3 (ATP binding cassette subfamily C member 3)
- LIN7A (lin-7 cell polarity scaffold A)
- KRT38 (keratin 38)
- SLC48A1 (solute carrier family 48 member 1)
- ETAA1 (ETAA1 activator of ATR kinase)
- ID1 (inhibitor of DNA binding 1)
- CCNG2 (cyclin G2)
- PDGFA (platelet derived growth factor subunit A)
- PARP3 (poly(ADP-ribose) polymerase family member 3)
- RUNX1 (RUNX family transcription factor 1)
- TRA2A (transformer 2 alpha homolog)
- ACTN2 (actinin alpha 2)
- ANXA2P3 (annexin A2 pseudogene 3)
- NR4A1 (nuclear receptor subfamily 4 group A member 1)
- PRKAG2 (protein kinase AMP-activated non-catalytic subunit gamma 2)
- FAM110B (family with sequence similarity 110 member B)
- SPRR1B (small proline rich protein 1B)
- LAMB4 (laminin subunit beta 4)
- MNMIP1 (manchette microtubule inner protein 1)
- DGCR2 (DiGeorge syndrome critical region gene 2)
- ZNF226 (zinc finger protein 226)
- ZER1 (zyg-11 related cell cycle regulator)
- GPER1 (G protein-coupled estrogen receptor 1)
- CALD1 (caldesmon 1)
- ATOSB (atos homolog B)
- MYL4 (myosin light chain 4)
- KLHL25 (kelch like family member 25)
- TUBA3C (tubulin alpha 3c)
- RABEP2 (rabaptin, RAB GTPase binding effector protein 2)
- PTHLH (parathyroid hormone like hormone)
- GRB7 (growth factor receptor bound protein 7)
- NMT1 (N-myristoyltransferase 1)
- SPTLC3 (serine palmitoyltransferase long chain base subunit 3)
- SERHL2 (serine hydrolase like 2)
- HYAL3 (hyaluronidase 3)
- PSCA (prostate stem cell antigen)
- TMT1A (thiol methyltransferase 1A)
- GRIK5 (glutamate ionotropic receptor kainate type subunit 5)
- PHF1 (PHD finger protein 1)
- HCAR3 (hydroxycarboxylic acid receptor 3)
- CDK6 (cyclin dependent kinase 6)
- BTG2 (BTG anti-proliferation factor 2)
- LBP (lipopolysaccharide binding protein)
- DTX2 (deltex E3 ubiquitin ligase 2)

Decreased expression (97):
XK KLF10 PODXL ABHD17B PDZK1 SPHK1 ZNF770 KAT2A IGFBP4 SIRT6 B3GALNT1 MRM1 COMMD10 KYAT1 CCDC47 MBTPS2 CTPS1 PARG FAM30A KPNA4 PMAIP1 CUEDC1 CLCN5 KDM5C NMRK1
NALF2 WDR3 SIAH2 ACTL8 KLHL21 RRP9 AKAP12 SLC16A10 NPY1R SLCO4A1 AMD1 FOXC1 B3GNT2 ZNF227 SLC19A2 RHOBTB1 MAPKBP1 TIPARP HDAC4 IER3 PCSK7 OSMR STC2 TSKU SULF1
MYBL1 LMAN1 ZCCHC2 EGR3 MAP3K1 CHKB RASGRP1 RAPGEFL1 BCL11B EXOC5 SACS MYO1E SYBU BBS7 SLC16A6 SCUBE2 HSPB8 TMPRSS3 FHL2 YRDC DFFB SMPDL3B MBIP MYC KREMEN2
CISH NKRF TMA16 CCDC121 SMAD7 KIF16B MPPED2 GJA1 ENTR1 CHML CEP85 EVPL CXCL12 CCND1 MICB CBFA2T3 RRS1 SLC6A14 SGK1 PCDHA6 FBRS PC
